# POMT2

Organism: Homo sapiens
Source: Harmonizome dataset CM4AI KOLF21J CRISPRi Gene Perturbation Atlas
Set type: gene perturbation
Association: gene-gene perturbation associations by differential expression of gene A following perturbation of gene B
Measurement: gene expression by RNA-seq

protein-O-mannosyltransferase 2. The protein encoded by this gene is an O-mannosyltransferase that requires interaction with the product of the POMT1 gene for enzymatic function. The encoded protein is found in the membrane of the endoplasmic reticulum. Defects in this gene are a cause of Walker-Warburg syndrome (WWS).[provided by RefSeq, Oct 2008] (NCBI Entrez Gene Database, 29954)

Increased expression (258):
ASPHD1, POM121C, NPPC, SERPINA10, HEATR9, HEATR1, OR52A5, CYP2E1, UGT1A6, DCAF4L1, PCDHB1, FOXA1, RAB12, SLC6A2, NR1H4, PCDHA8, SLFN12, GGTLC2, ATP13A4, USH1G, ACR, HLX, CD5, SOX1, NYAP2,
CEMP1, RNF214, PKP1, TM4SF1, TSPAN1, OR5V1, MUC22, MPL, ATG101, CPLX3, TMC2, KLLN, ETV2, GYS2, THEMIS, PRR29, PSCA, TNS4, ADTRP, DUSP10, GJB5, UCP1, OGG1, ARHGAP36, ADH1A,
GABRA6, SSTR5, ADAD2, B3GALT1, PTGER2, SLC10A5, PTPRC, COXFA4L2, QTRT2, NECTIN4, HBG1, AVPR1A, AANAT, CD300LF, CXCL13, RHCG, ATG7, FCMR, IMPG2, ARMCX5-GPRASP2, CAVIN3, MYOCOS, OR9H1, EPCIP, SPEGNB,
LY6S-AS1, CCDC92B, SPAAR, MYMK, H2BW2, NFILZ, PHETA2, BNIP5, H2AC6, UGT2B4, FAM228A, C1QTNF7, GLP2R, KLRF1, APOBEC1, SH3TC1, INAFM1, B4GALT6, SCRT2, OR52D1, TNFRSF19, NXPE2, TEX101, SLC12A3, PRR4,
TAF1L, PARVG, VPS33A, CSAG3, DYNAP, CFAP52, ABCB11, TIMD4, PGA4, YTHDF1, ATP2B3, CCR3, PCDHB10, TIE1, PRSS57, SPANXC, AQP7, CRYBB3, CXCR5, GML, F2RL3, TRIM55, POU2AF1, LMOD2, MUC17,
LYL1, KCNN4, S100A14, TNR, KRT17, OR6X1, PCDHGB4, CCDC154, KCNK9, ABCG8, HAMP, ERICH3, ERICH6, SUPT20HL1, SUPT20HL2, SV2B, RGCC, ZFP92, LGALS12, NKX6-3, NMBR, RIPK3, CITED1, ADAM18, GBX2,
LRRN4, ZNF831, GOLGA8R, DLEC1, LY6G6C, LGALS14, LSM5, ZNF843, KLK7, C8B, GFRAL, DMRT1, GSTA1, FERMT3, DLX5, NR5A1, PRSS33, OR4D1, HAND2, FOXS1, TMEM156, GH2, NLRP6, MAGEC3, PXT1,
EZH2, VTCN1, SLITRK6, DDX4, HNRNPUL1, RERGL, TGM6, OR51Q1, PPP1R3A, ANXA8, ASL, COMTD1, WFDC10A, ADRB2, SP100, NUTM2D, PRSS56, NTSR2, DNAJC22, SMCO2, CSF3R, DHRS9, TECTB, C5AR2, EBI3,
GRM6, NPR3, MEIG1, PRRX1, NRGN, SPATS1, DCDC1, S100A4, TAF1, PPIP5K1, CSNK1A1, FSIP2, INSYN1, CFTR, UFM1, C11orf42, CCDC61, EXOC4, EIF4G1, ZNF462, NR6A1, PHC1, TRIM39, XPO4, ATF4,
CPNE4, EIF5A, KCNMB4, ZFP69B, DNAH7, TYSND1, MYO5C, IVD, PCNX2, NRL, SHISAL1, ARHGAP26, ZNF182, POC1A, TUBA4A, ANO10, MME, TAX1BP3, PTRH2, SBSPON, ENOPH1, GSPT2, DDOST, H2BC26, SH3GLB2,
ABHD12B, MKX, PRICKLE3, ST6GAL1, RPL19, POLR2K, ARHGAP28, GLIS1

Decreased expression (142):
- TERF1 (telomeric repeat binding factor 1)
- ATP1A4 (ATPase Na+/K+ transporting subunit alpha 4)
- KISS1R (KISS1 receptor)
- HSPA12B (heat shock protein family A (Hsp70) member 12B)
- CTPS1 (CTP synthase 1)
- FGF18 (fibroblast growth factor 18)
- PTK6 (protein tyrosine kinase 6)
- KCNE4 (potassium voltage-gated channel subfamily E regulatory subunit 4)
- TMEM170B (transmembrane protein 170B)
- LAMTOR3 (late endosomal/lysosomal adaptor, MAPK and MTOR activator 3)
- C2orf78 (chromosome 2 open reading frame 78)
- SLC22A9 (solute carrier family 22 member 9)
- TOP1 (DNA topoisomerase I)
- THEM5 (thioesterase superfamily member 5)
- UCHL1 (ubiquitin C-terminal hydrolase L1)
- ZNF396 (zinc finger protein 396)
- LGALS2 (galectin 2)
- TPH1 (tryptophan hydroxylase 1)
- GPR78 (G protein-coupled receptor 78)
- LHX6 (LIM homeobox 6)
- XKRX (XK related X-linked)
- USP51 (ubiquitin specific peptidase 51)
- ADAMTSL2 (ADAMTS like 2)
- C19orf38 (chromosome 19 open reading frame 38)
- PTCHD1 (patched domain containing 1)
- SLC25A18 (solute carrier family 25 member 18)
- AKAP14 (A-kinase anchoring protein 14)
- CCR4 (C-C motif chemokine receptor 4)
- INHBA (inhibin subunit beta A)
- CCDC125 (coiled-coil domain containing 125)
- PDE12 (phosphodiesterase 12)
- NHLRC1 (NHL repeat containing E3 ubiquitin protein ligase 1)
- KLHL36 (kelch like family member 36)
- LRRTM2 (leucine rich repeat transmembrane neuronal 2)
- MBLAC2 (metallo-beta-lactamase domain containing 2)
- HECTD4 (HECT domain E3 ubiquitin protein ligase 4)
- LTB (lymphotoxin beta)
- NEU4 (neuraminidase 4)
- KCNJ8 (potassium inwardly rectifying channel subfamily J member 8)
- FYRD1 (FYRN and FYRC domains INO80 complex interactor 1)
- GFOD2 (Gfo/Idh/MocA-like oxidoreductase domain containing 2)
- ZBTB44 (zinc finger and BTB domain containing 44)
- TNFSF15 (TNF superfamily member 15)
- HGD (homogentisate 1,2-dioxygenase)
- PRB3 (proline rich protein BstNI subfamily 3)
- NUTM2B (NUT family member 2B)
- SLC22A24 (solute carrier family 22 member 24)
- KISS1 (KiSS-1 metastasis suppressor)
- TEKT3 (tektin 3)
- CCDC184 (coiled-coil domain containing 184)
- NOCT (nocturnin)
- MIDEAS (mitotic deacetylase associated SANT domain protein)
- TADA3 (transcriptional adaptor 3)
- ADAM8 (ADAM metallopeptidase domain 8)
- CDCA2 (cell division cycle associated 2)
- LOC124906010 (uncharacterized LOC124906010)
- FBXO40 (F-box protein 40)
- SHOC1 (shortage in chiasmata 1)
- TAFA3 (TAFA chemokine like family member 3)
- DCT (dopachrome tautomerase)
- ZNF497 (zinc finger protein 497)
- KAT14 (lysine acetyltransferase 14)
- MAP6 (microtubule associated protein 6)
- PTPN20 (protein tyrosine phosphatase non-receptor type 20)
- FBXO47 (F-box protein 47)
- ZNF784 (zinc finger protein 784)
- C11orf65 (chromosome 11 open reading frame 65)
- KPNA4 (karyopherin subunit alpha 4)
- CMTM1 (CKLF like MARVEL transmembrane domain containing 1)
- DEK (DEK proto-oncogene)
- PLCZ1 (phospholipase C zeta 1)
- LPIN2 (lipin 2)
- TUBGCP6 (tubulin gamma complex component 6)
- DNAJC28 (DnaJ heat shock protein family (Hsp40) member C28)
- NOX1 (NADPH oxidase 1)
- CCDC158 (coiled-coil domain containing 158)
- COL12A1 (collagen type XII alpha 1 chain)
- FCHSD2 (FCH and double SH3 domains 2)
- ZPR1 (ZPR1 zinc finger)
- THEM4 (thioesterase superfamily member 4)
- DNAL1 (dynein axonemal light chain 1)
- ZNF547 (zinc finger protein 547)
- SSUH2 (ssu-2 homolog)
- ZNF502 (zinc finger protein 502)
- PLXNB1 (plexin B1)
- SIDT2 (SID1 transmembrane family member 2)
- SESN3 (sestrin 3)
- PALS2 (protein associated with LIN7 2, MAGUK p55 family member)
- C9orf78 (chromosome 9 open reading frame 78)
- PKLR (pyruvate kinase L/R)
- APH1A (aph-1A gamma-secretase subunit)
- HTT (huntingtin)
- ZNF223 (zinc finger protein 223)
- STK17B (serine/threonine kinase 17b)
- KLK1 (kallikrein 1)
- DHFR2 (dihydrofolate reductase 2)
- PBRM1 (polybromo 1)
- NRXN2 (neurexin 2)
- RACGAP1 (Rac GTPase activating protein 1)
- TIA1 (TIA1 cytotoxic granule associated RNA binding protein)
- KIF1C (kinesin family member 1C)
- YPEL1 (yippee like 1)
- MYG1 (MYG1 exonuclease)
- SCAF1 (SR-related CTD associated factor 1)
- HEATR4 (HEAT repeat containing 4)
- TC2N (tandem C2 domains, nuclear)
- TDRD3 (tudor domain containing 3)
- TWF1 (twinfilin actin binding protein 1)
- KMT5C (lysine methyltransferase 5C)
- WASHC5 (WASH complex subunit 5)
- MAPK15 (mitogen-activated protein kinase 15)
- MCAT (malonyl-CoA-acyl carrier protein transacylase)
- CEP43 (centrosomal protein 43)
- RAC1 (Rac family small GTPase 1)
- FAM151B (family with sequence similarity 151 member B)
- RETSAT (retinol saturase)
- KDM6B (lysine demethylase 6B)
- USB1 (U6 snRNA biogenesis phosphodiesterase 1)
- FBXW5 (F-box and WD repeat domain containing 5)
- PSMD1 (proteasome 26S subunit, non-ATPase 1)
- PIRT (phosphoinositide interacting regulator of transient receptor potential channels)
- RAG1 (recombination activating 1)
- ANGPT4 (angiopoietin 4)
- DRD3 (dopamine receptor D3)
- UFSP1 (UFM1 specific peptidase 1)
- TMEM107 (transmembrane protein 107)
- FBXO36 (F-box protein 36)
- TRIP4 (thyroid hormone receptor interactor 4)
- NKRF (NFKB repressing factor)
- ANKRD27 (ankyrin repeat domain 27)
- NETO2 (neuropilin and tolloid like 2)
- SPATA6 (spermatogenesis associated 6)
- DDA1 (DET1 and DDB1 associated 1)
- ENO1 (enolase 1)
- CEP295 (centrosomal protein 295)
- GALNT11 (polypeptide N-acetylgalactosaminyltransferase 11)
- MKRN2OS (MKRN2 opposite strand)
- LDLR (low density lipoprotein receptor)
- NDUFB4 (NADH:ubiquinone oxidoreductase subunit B4)
- XRCC5 (X-ray repair cross complementing 5)
- MTFR1 (mitochondrial fission regulator 1)
- YWHAB (tyrosine 3-monooxygenase/tryptophan 5-monooxygenase activation protein beta)
